Organism: Homo sapiens
Source: KnockTF
Method: differential expression after knockdown or knockout of a transcription factor or cofactor; direction is not given

Most changed genes, in the source's order (500):
DDIT4, DUSP1, CCN1, SPRY1, SNORD36C, KLF2, IFIT2, SLC38A2, INTS6, CCN2, EDN1, MYC, SOX4, SPRY2, RGS2, DUSP6, CH25H, PAQR8, ADRB2, IFIT1, CITED2, OSR1, ASF1B, LOC284023, KLF4,
APOLD1, DKK1, TRIB1, INSIG1, RGS4, PRICKLE1, FRAT2, IER3, TENT5B, ADM, SNORD84, STK17B, PHLDA1, BAMBI, BMP4, PLPP3, FOXA1, RAB22A, LRATD2, SOX9, EFNB2, CSF2, CNKSR3, PTGER4, CDC42EP2,
CAVIN2, SNORD80, AXIN2, H1-0, DUSP5, FOXQ1, MSANTD4, IRX5, RASD1, SNORD12C, OTUD1, RIGI, RBM7, IRF1, NR2F2, CCDC12, ADNP2, BCL6, AVPI1, KRCC1, EFNA1, PPARGC1A, NFIL3, SCG5, SERPINB2,
BCL3, SNORD30, CHD1, SNORA33, SLC30A1, TIGD5, LAMC2, IDH2, GMEB2, TFAP2C, JUN, EGR1, LDLR, ERRFI1, IFIT3, RPPH1, IRF2BP2, ID1, KCTD6, FOS, ABCC3, TRIM32, COIL, COL6A1, CUTC,
LRIG2, TRIB2, ANKRD50, PHF3, SIAH1, COL4A1, SNORD104, KANSL1, CMTR2, SCAF8, MIR503HG, RND3, BTG1, TRAF6, MAP3K1, PPM1D, IFIH1, RSRC2, PHF23, SNORD36A, KCTD13, TYW2, PDK4, DCUN1D3, SMNDC1,
FOXA2, TAF13, BCL9, TIMP3, RHEBL1, PLK2, APLP2, RRS1, NR4A2, RSBN1, KIAA1586, ELF2, EXOSC6, PODXL, KRT7, TAF12, HES1, SNAI2, CEBPB, NDP, CEP95, RHOB, ITPRIP, SAP30, LOC100128098,
SLITRK5, KIF18A, GPER1, SDC4, KLF9, PLEKHF1, MID1IP1, MIDN, REV1, HARS2, ELF1, LMOD3, MCL1, TPM4, CREBZF, CBLL1, DNAJB1, GUCA1B, ABCA1, CEBPD, KLF5, PLAT, SIRT1, CIRBP, CRYGS,
CDC42EP4, TBPL1, F3, EIF1AD, G6PC3, PRDM8, SND1, NOMO3, RDH14, DDAH1, IFI44, IL11, HOXD1, ARMC7, SPRED1, TMEM132A, CCNG2, COL6A3, CDKN1B, NFKBIZ, CERS5, KLHL15, TRIB3, DOCK1, ARL4A,
GPR37, GDF15, TMEM170A, DDIT3, ADNP, IRF9, CYP1B1, HLA-F, NT5DC2, MCM5, CENPA, MYNN, LRP5L, SOCS2, PEPD, NRIP1, PHF21A, ING3, CBX4, MPRIP, SNIP1, TAX1BP3, CAPG, CSRP1, IGFBP1,
SAMD9, FLNA, THAP11, SNORA70, COPE, H4C3, NKIRAS1, DUSP19, RUNDC1, PNRC2, KHDC1, NUAK2, PTRH1, RASL11B, SNORD100, DNAJB9, IFI27, TMEM175, JMY, LMO4, RAD1, KBTBD8, HERPUD1, DAP, CELSR3,
ABHD17C, ADM2, PDIK1L, FBXO33, NFKBIA, SERTAD3, NR2F1, MAEL, TIGD7, TNFAIP2, RABGGTB, PLXNA3, BDNF, PRKCA, PIM1, S100P, PPP1R15B, NGF, PDE4D, SETDB1, BCAR3, FAM43A, SNORA24, FAM120B, TMEM45A,
HS3ST1, IER2, BBS1, SRR, ADAMTS1, CHST15, MIS12, AEBP2, POLE, SLK, CLPTM1L, ASB7, PHF13, KIF20B, PRPF38B, HYI, SH3RF2, RSBN1L, MLLT10, RSAD2, CRYL1, ABRAXAS1, JUND, FKBP14, SNRK,
RGS20, SNORA8, DIAPH1, NFXL1, SLC2A3, RPUSD4, POLR3B, PTPRK, NFKBIE, DYNC1H1, PLEKHG3, RALY, BSG, LPP, SEL1L3, BRWD3, DOCK9, SPIN4, PIK3C2B, ACO2, GSTK1, MKNK2, DESI1, DTD1, SLC20A1,
PPIA, DYRK2, TDG, FOXD2, DCAF16, SURF4, FZD8, NFYA, RGS17, TNFRSF10D, NTN4, PRKDC, SNORD68, GFOD2, CDK5R1, APCDD1L, ACOT1, TMEM106A, SNORD83B, PELO, ATP6V0D1, DICER1-AS1, MAT2B, SHROOM4, TAGLN2,
RAB9A, TMEM135, SNORD99, CXCL2, NOC3L, PUM1, BMP2, SLC38A12, CHAC1, FLII, GPI, HSD17B7, SIK1, APEH, CHURC1, FSTL3, NMRAL2P, HLA-H, GLIPR1, RFX7, MLEC, MKX, GOLPH3, LRRC42, OTUB2,
FBXO5, MAPK6, LAMB3, JAG1, MSRA, MGA, CKAP2L, RPL22L1, SDHAF1, MTFR2, HIPK2, ANXA8, SINHCAF, FIZ1, TAF6L, OTULIN, PGBD2, CA2, CCNF, DDIT4L, RNF20, JAK1, SNORD4A, THUMPD1, DAAM1,
MYL5, SFN, RETSAT, PRDM10, LOC100128288, STAT5A, ACTN4, SGO2, CD14, ANXA4, ASPM, E2F6, TRIML2, STAG3L3, SNORA25, CHORDC1, TMEM119, IER5, TOPORS, TAF10, SLC71A3P, NLK, LAPTM5, SPATA2L, BMS1P1,
SNORA61, ODZ3, AP2M1, FBXO11, LEAP2, SRRM1, GEM, PTCD1, IDH3G, THUMPD2, CRCP, TMEM17, IMP3, HAUS5, TENT5A, PCYOX1L, ITPKA, CALU, FAM234A, PELI1, RAPGEF2, PHYHD1, COL4A2, CD9, LIG1,
FEM1B, MTF2, AURKA, LIN9, NUP210, GPC1, FOXO4, SNORD76, JOSD2, MIER3, SRM, CD74, SHROOM2, CFB, CHRNA5, CDC42EP3, FBXO34, LRRC1, CLPX, MICAL2, APPL2, CLK4, BACE1, SNORD38A, GAA,
ANKRD37, POLR2A, HNRNPDL, DDB2, STAMBPL1, LHFPL6, HAS2, MBD4, SIVA1, CLDN7, PLD6, SLC25A1, THAP1, KAT14, MR1, HMGXB4, IL17RD, PIEZO1, EXOSC3, ERCC2, KTI12, TAF5, CRIP2, SGK1, SNORD73A

Perturbed factor: YBX1 (DataSet_01_259)
